Silenced gene: MTIF2
Species: Homo sapiens
Database: CM4AI KOLF21J CRISPRi Gene Perturbation Atlas, Harmonizome

Up-regulated genes (268):
ABCD2, ABCG8, ADGRE3, ADIRF, AGAP1, AIPL1, AKR1C2, ALLC, ALOXE3, AMIGO1, AMN1, ANAPC1, ASB18, ASCL1, BARHL2, BCO1, BHLHA9, BICC1, BTBD8, C10orf105, C17orf113, C7orf33, CABS1, CACNA1I, CAMK2A,
CAMSAP2, CBY2, CCDC9B, CCNI2, CD79A, CDC50A, CDH17, CDH22, CDKN2A, CEACAM16, CERKL, CFAP299, CFAP70, CHI3L2, CHRND, CIB4, CKM, CLXN, COL19A1, COX6A2, CPZ, CSPG4, CST1, CST11, CSTB,
CTSS, CXCR4, DBP, DCT, DDN, DDX53, DEPDC5, DHH, DIO1, DNHD1, DOK7, DPP6, DRD3, DSG1, DTNB, EEF1A1, ERAS, ERLN, ERVW-1, ETFB, EVI2A, EXOC3L4, FAM184B, FAM186A, FAM222A,
FAM78A, FASTKD4, FCER1G, FGF7, FHL3, FHL5, FMR1NB, FOXD4L5, FOXO1, FOXP3, FZD9, GABRR3, GDF9, GLUD2, GOLGA7B, GPLD1, GRP, GSTT2, H3-3A, HBEGF, HEATR3, HERC4, HIF1A, HLA-C, HS3ST3A1,
IDI2, IL12A, IL18R1, IL21, IL21R, INHBC, INSM1, ITGAD, KATNAL2, KCNC2, KCNG2, KCNH3, KCNK2, KDM3B, KIF5B, KLHL33, KLRF1, KNDC1, KRT80, LBX2, LINGO2, LOC124906010, LPA, LRRC46, LRRC8C,
LURAP1L, MACROD2, MAGEA12, MAGEB17, MAGEE1, MAPK6, MBOAT4, MGAT4D, MIA, MKS1, MRPL51, MTHFD2, MUSK, MYLK2, NANOS2, NFU1, NHLRC1, NLRC3, NME4, NR1I2, NRGN, NUTM2A, OLFM4, OR1R1, OR4M2,
OR4N2, OR52H1, ORM2, P2RX2, P3H4, PAPOLB, PCDHB9, PCDHGA11, PCDHGA7, PCDHGB4, PCGF2, PDCD1LG2, PGM5, PIK3R6, PLA2G2C, PLEKHO1, PLET1, PRKAB1, PRL, PRRT1B, PRRT4, PRSS33, PSG3, PSRC1, PTGDS,
PTGER1, PUS3, QRFP, RAB2A, RAB6D, RAB7B, RANGRF, RASSF10, RAX2, RETNLB, RGL3, RPL10, RPL11, RPL12, RPL26, RPL28, RPS11, RPS12, RPS14, RPS18, RPS6KC1, RPS8, RPSA, RRP36, RSL1D1,
RXFP2, S100A1, SASH3, SELE, SELENOT, SEPTIN14, SFXN2, SKIC3, SLC24A5, SLC25A45, SLC2A2, SLC2A5, SLC5A9, SLC6A19, SNCB, SOHLH1, SOST, SOX4, SPINK7, SPMIP11, SPRR2F, SS18, ST6GALNAC1, ST6GALNAC2, STEAP1B,
STXBP5L, SUGCT, SULT2A1, SUN3, SV2C, SYT4, TACC3, TAFA3, TAL2, TBC1D21, TBC1D3L, THTPA, TIMM29, TMEM215, TMEM230, TMEM45B, TMPPE, TNFSF10, TNR, TNRC6C, TPSG1, TPST2, TRAPPC4, TREML1, TRIM55,
TRIM63, UBE2L6, UBQLNL, UNC5CL, VAMP4, VDR, VPREB3, VPS13C, WDR64, WDSUB1, WFDC10A, WNT8B, ZBTB32, ZEB2, ZNF613, ZNF629, ZNF804B, ZNG1C
